Organism: Rattus norvegicus
Source: Enrichr library DrugMatrix
Set type: genes differentially expressed in rat or human cells and tissues after a compound
Resource: https://ntp.niehs.nih.gov/drugmatrix/

Up-regulated or higher (299):
Abcc2, Acadm, Acadvl, Acox1, Acox2, Adhfe1, Adi1, Ahcy, Akap4, Akr1c14, Akr1d1, Akr7a3, Alas1, Anpep, Apoa2, Arap1, Arf4, Atp2b1, Atp5f1a, Atp5f1d, Atp5mc3, Atp5pb, Atp5po, Babam2, Banf1,
Bcap31, Bkgd, C10h5orf15, C17h6orf62-ps1, C18h18orf32, C1qc, C1s, C3, C9, Cacybp, Calm2, Calm3, Canx, Cbs, Ccdc47, Ccl22, Ccl6, Cd14, Cdc42, Cdh1, Cdk1, Cdk11bl1, Ceacam1, Cldn3, Clec4f,
Cltc, Clu, Comt, Copa, Copz1, Cp, Cpt1a, Creg1, Creld2, Csrp1, Ctbp1, Ctdsp1, Ctsc, Ctsd, Cxxc5, Cyb5a, Cyp1a1, Cyp1a2, Cyp2a2, Cyp2c11, Cyp2c6, Cyp3a18, Cyp3a23-3a1, Cyp3a9, Dab2ip,
Dctpp1, Dcxr, Ddc, Ddx6, Dgat2, Dhrs3, Dlat, Dnajc9, Dpys, Dusp7, Dynll1, Ebp, Ece1, Eci3, Eef1b2, Eef1g, Eef2, Ehhadh, Eif2s2, Eif5, Emc10, Enpp2, Enpp3, Ephx1, Erlin1,
Esd, F5, Fads1, Fam120a, Fermt2, Fgf2, Fndc3b, Furin, Gabarap, Gclc, Gjb1, Gjd2, Glod5, Glul, Gnpnat1, Gsap, Gsr, Gsta2, Gstm1, Gstt3, Gys2, Hadhb, Havcr1, Hectd1, Hibadh,
Hmga2, Hmgb1, Hmgb2, Hmgcs1, Hmgn1, Hnrnpa1, Hnrnpm, Hp, Hspa5, Hspe1, Icam1, Ide, Il6st, Inmt, Insig2, Ip6k1, Itih4, Kdelr2, Pnp, Krcc1, Larp4b, Lig1, Litaf, Lman1, LOC100125365,
LOC120101643, LOC685548, Magt1, Mal2, Man1a1, Manba, Manf, Maob, Map2k5, Marchf6, Mrpl18, Mrpl53, Myh9, Myo9b, Nae1, Napa, Ncln, Ndufaf8, Ndufb11, Nedd4, Ninj1, Nit1, Nlgn2, Nploc4, Nptxr,
Nqo1, Nsdhl, Oaf, Orai1, Orm1, Osgin1, Pabir1, Pdia3, Pdia4, Pecr, Pfdn1, Pgam1, Pgk1, Pgrmc1, Phb2, Pigr, Plaa, Plbd2, Plpp3, Pnpla2, Pon1, Pon2, Popdc2, Ppa1, Ppm1b,
Ppp4r3a, Prc1, Psma1, Psma5, Psma6, Psmb3, Psmb7, Psmc5, Psmd11, Psmd2, Psmd3, Psmd4, Ptpn11, Rab11b, Rab5if, Rack1, Rad23b, Ran, Ranbp1, Rbbp7, Rbis, Reep6, Rere, RGD1564906, Rnf10,
Rnh1, Rpl10a, Rpl12, Rpl32, Rps10, Rps17, Rps19, Rps20, Rrbp1, Sc5d, Scn4a, Scp2, Sdcbp, Sdf2l1, Sec11a, Secisbp2l, Selenof, Selenop, Selenow, Septin9, Serp1, Sf3b2, Shfl, Slc22a18, Slc25a10,
Slc38a3, Slc39a8, Slco1a1, Smim14, Smpd1, Snrnp25, Snw1, Snx3, Srsf5, Ssr2, Stard7, Stat3, Stmn1, SULT1C1, Dst, Syvn1, Tacr1, Tcp1, Thada, Tm9sf2, Tmed2, Tmem150a, Tmem205, Tmem248, Tmem97,
Tpp1, Tram1, Tsen34, Tuba1b, Tubb4b, Tubb5, Txn1, Txnip, Ube2l3, Ube2l6, Ubl3, Ubqln1, Ugdh, UGT1A6, Uqcrh, Uso1, Usp14, Usp5, Vdac2, Wbp2, Ybx1, Ybx3, Zfand6, Zwint

Down-regulated or lower (301):
Gdi2 Ppp2ca Slc37a4 Adh1c Abat Crym Herpud1 Adora3 Mag Fbxo9 Nr1h4 Nit2 Haao Nudt4 Gbe1 Ftcd Ces1c Pck1 Rab29 Atp5f1c Fbp1 Dnase1l3 Nme2 Smad5 Cmbl
Pfkfb1 Spp2 Cox7b Asgr1 Hao2 Trap1 Mdh2 Mtarc1 Prdx1 Atp5mf Ndufa10l1 Alb Tspan12 Mat1a Csad Gclm Pdlim1 Abcc6 Acsl4 Asic3 Cisd1 Rai14 Fahd2a Rpl23 Mrps9
Tpt1 Pklr Gnb1 Slc38a2 Sod1 Enpep Ugt2b15 Urod Chst10 Asgr2 Pemt Pttg1ip Grhpr Fcgrt Acad8 Psmd13 Fam111a Cycs Mrps35 Cd302 Eif4a1 Rps6 Gc Lypla1 Mrpl16
Apoa5 Apoa1 Cr1l Faap24 Serpina3c Katnbl1 Cdo1 Btf3 Cavin3 Cpb2 Prodh2 Dmgdh C4bpb Acp2 Khk Aadat Rrp7a F10 Stt3b Mtarc2 Pdk1 Eif2s1 Sephs2 Ipo7 Abcb11
Ppp1r3c Ndufs7 Gamt Vkorc1 Ttc13 Cth Serpina10 Guk1 Gnmt Lcat Mcee Fasn Ptgr1 Pgap6 Avpr1a CES5 Pex13 Apcs Sdhb Apoc1 Fth1 G0s2 Echdc2 Itih3 Tsc22d1
Rpl6 Prph Serf2 Slc2a2 Nupr1 Hspa8 Mbl1 Ldhal1 Kmo Rps8 Tst Cyp2c22 Tsku Cox7a2l Fabp7 Pccb Gck Uox Mgst1 Iah1 Dync1i2 Ldha Ang Acadl Mfn2
Churc1 Ltap1 Aadac Aox1 Hebp1 Cfi Atp6v0b Serpini2 C1qbp Agxt2 Nrbp2 Bsg Tln2 Arl8b Sub1 Vamp4 Sigmar1 Isca1 Hacl1 Rps15 Gldc Vps51 Ttc1 Ca3 Rarres2
RGD1563521 Cela1 Shmt2 Lias Timm8a1 Adtrp Dnaja2 Mif Btg2 Mrps5 Acly Zfp354a Zdhhc16 Use1 Naxd Apoe Chka Ier2 Nipsnap3a Ugp2 Sds Bcas2 Fh Etf1 Capn15
Tfrc Atp5mc1 Ghdc Ccz1 Ammecr1l Azgp1 Retsat Psme1 Cops9 Decr1 Mfsd2a RGD1565157 Nrep Serping1 Msmo1 Cideb RGD1309362 Mvd Rida Otc Dusp11 Cops4 Slc25a25 Cmpk1 Hnrnpk
Ddx1 Prodh1 Sdf4 Tmed9 Tmem14c Tbca Pacc1 Prkd3 Akr1a1 Acat1 Msrb1 Fabp1 Prelid1 Macrod1 Nipsnap1 Lamtor2 Fmo1 Hsd17b10 Copb2 Dio1 Acta2 Crot G6pc1 Pmvk Txndc15
Tat Slc16a1 Slpi Pkig Jtb Uqcrc2 Usp38 Rpl39 Cd8b Ibsp Sparc Cyp4f6 Slco2b1 Cyp7a1 Pxmp2 St3gal6 Vtn Depp1 Tm4sf4 As3mt Ephx2 Gsta3 A2m Cd74 Ifrd1
Serpina3n Lipc Acaa2 Baat Ube2b Ntmt1 Idi1 Hhex Slc27a2 Cdv3l1 Slc10a1 Insyn1 Sars1 Stac3 Cdc50a LOC302085 Slc25a30 Upb1 Sult1a1 Serpina3m Serpind1 Kmt2b Cyp2e1 Abi1 Mpc1
Zfp36l1

Set: Rofecoxib-1550 mg/kg in Corn Oil-Rat-Liver-1d
